Organism: Homo sapiens
Source: Harmonizome dataset NIBR DRUG-seq U2OS MoA Box Gene Expression Profiles
Set type: drug perturbation
Association: gene-drug perturbation associations by differential expression of gene following drug perturbation
Measurement: gene expression by RNA-seq

Increased expression (1):
- TIMM8B (translocase of inner mitochondrial membrane 8 homolog B)

Decreased expression (4):
NUDT19, ZHX1, UBE2G1, ERCC8

Gene set: BB-45-NH69_0.1uM
Dose=0.1uM, Mosapride, 5-HT4 Agonists targeting HTR4 (Novartis, 119584)
Link: https://pubchem.ncbi.nlm.nih.gov/compound/119584
